Organism: Homo sapiens
Source: Harmonizome dataset LINCS L1000 CMAP Signatures of Differentially Expressed Genes for Small Molecules
Set type: small molecule perturbation
Association: gene-small molecule associations by differential expression of gene following small molecule perturbation
Measurement: gene expression by L1000 assay

Increased expression (113):
- 1060P11.3
- AHNAK2 (AHNAK nucleoprotein 2)
- AKT3 (AKT serine/threonine kinase 3)
- ALDH5A1 (aldehyde dehydrogenase 5 family member A1)
- AMDHD2 (amidohydrolase domain containing 2)
- ANKRD10 (ankyrin repeat domain 10)
- ANXA4 (annexin A4)
- ASS1 (argininosuccinate synthase 1)
- ATF4 (activating transcription factor 4)
- BCL2A1 (BCL2 related protein A1)
- CCNB1IP1 (cyclin B1 interacting protein 1)
- CD55 (CD55 molecule (Cromer blood group))
- CDK5RAP3 (CDK5 regulatory subunit associated protein 3)
- CHI3L1 (chitinase 3 like 1)
- CHRDL1 (chordin like 1)
- CNN1 (calponin 1)
- CSNK2A2 (casein kinase 2 alpha 2)
- CTSK (cathepsin K)
- CYP26B1 (cytochrome P450 family 26 subfamily B member 1)
- DAPK1 (death associated protein kinase 1)
- DGLUCY (D-glutamate cyclase)
- DPH5 (diphthamide biosynthesis 5)
- EIF2S3 (eukaryotic translation initiation factor 2 subunit gamma)
- EIF3D (eukaryotic translation initiation factor 3 subunit D)
- EIF3F (eukaryotic translation initiation factor 3 subunit F)
- EIF3M (eukaryotic translation initiation factor 3 subunit M)
- EIF4B (eukaryotic translation initiation factor 4B)
- EIF5A (eukaryotic translation initiation factor 5A)
- EPS8 (EGFR pathway substrate 8, signaling adaptor)
- FXR1 (FMR1 autosomal homolog 1)
- GATAD1 (GATA zinc finger domain containing 1)
- GCNT3 (glucosaminyl (N-acetyl) transferase 3, mucin type)
- GOLGA8A (golgin A8 family member A)
- GOLGA8B (golgin A8 family member B)
- GPNMB (glycoprotein nmb)
- GSDMB (gasdermin B)
- HIGD2A (HIG1 hypoxia inducible domain family member 2A)
- HLA-DPA1 (major histocompatibility complex, class II, DP alpha 1)
- HLA-DRA (major histocompatibility complex, class II, DR alpha)
- HLA-E (major histocompatibility complex, class I, E)
- HOPX (HOP homeobox)
- IGBP1 (immunoglobulin binding protein 1)
- IGF1R (insulin like growth factor 1 receptor)
- IMPDH2 (inosine monophosphate dehydrogenase 2)
- IPO7 (importin 7)
- IRS2 (insulin receptor substrate 2)
- ISG20 (interferon stimulated exonuclease gene 20)
- ITPR3 (inositol 1,4,5-trisphosphate receptor type 3)
- KLF5 (KLF transcription factor 5)
- KRT14 (keratin 14)
- KRT23 (keratin 23)
- LETMD1 (LETM1 domain containing 1)
- LGALS3 (galectin 3)
- LRPPRC (leucine rich pentatricopeptide repeat containing)
- LTA4H (leukotriene A4 hydrolase)
- MAFF (MAF bZIP transcription factor F)
- MME (membrane metalloendopeptidase)
- MNT (MAX network transcriptional repressor)
- MTA1 (metastasis associated 1)
- MTSS1 (MTSS I-BAR domain containing 1)
- MUC5B (mucin 5B, oligomeric mucus/gel-forming)
- MXI1 (MAX interactor 1, dimerization protein)
- MYH11 (myosin heavy chain 11)
- MYO5C (myosin VC)
- NAV2 (neuron navigator 2)
- NEAT1 (nuclear paraspeckle assembly transcript 1)
- NONO (non-POU domain containing octamer binding)
- NOP53 (NOP53 ribosome biogenesis factor)
- NOTCH1 (notch receptor 1)
- NPC1 (NPC intracellular cholesterol transporter 1)
- NPDC1 (neural proliferation, differentiation and control 1)
- NPM1 (nucleophosmin 1)
- NT5E (5'-nucleotidase ecto)
- NUPR1 (nuclear protein 1, transcriptional regulator)
- OGT (O-linked N-acetylglucosamine (GlcNAc) transferase)
- PEG3 (paternally expressed 3)
- PKD1P1 (polycystin 1, transient receptor potential channel interacting pseudogene 1)
- PLCB4 (phospholipase C beta 4)
- POLR1D (RNA polymerase I and III subunit D)
- PRAME (PRAME nuclear receptor transcriptional regulator)
- QARS
- RGS10 (regulator of G protein signaling 10)
- RIOK3 (RIO kinase 3)
- RPL22 (ribosomal protein L22)
- RPL28 (ribosomal protein L28)
- RPL36 (ribosomal protein L36)
- RPL4 (ribosomal protein L4)
- RPS9 (ribosomal protein S9)
- RSL1D1 (ribosomal L1 domain containing 1)
- RSRP1 (arginine and serine rich protein 1)
- SAT1 (spermidine/spermine N1-acetyltransferase 1)
- SCD5 (stearoyl-CoA desaturase 5)
- SERPINB5 (serpin family B member 5)
- SERPINF1 (serpin family F member 1)
- SLC16A6 (solute carrier family 16 member 6)
- SNHG32 (small nucleolar RNA host gene 32)
- SQSTM1 (sequestosome 1)
- STEAP1 (STEAP family member 1)
- STX1A (syntaxin 1A)
- TFPI2 (tissue factor pathway inhibitor 2)
- TM4SF1 (transmembrane 4 L six family member 1)
- TM4SF4 (transmembrane 4 L six family member 4)
- TNFRSF14 (TNF receptor superfamily member 14)
- TPM2 (tropomyosin 2)
- TRAF5 (TNF receptor associated factor 5)
- TSPAN4 (tetraspanin 4)
- UTP14A (UTP14A small subunit processome component)
- VDAC1 (voltage dependent anion channel 1)
- VNN1 (vanin 1)
- VPS13C (vacuolar protein sorting 13 homolog C)
- WFDC1 (WAP four-disulfide core domain 1)
- ZNF277 (zinc finger protein 277)
- ZNF532 (zinc finger protein 532)

Decreased expression (69):
ADI1, ALDOC, ARHGEF6, ASF1A, AURKA, BBOX1, BNIP3, BUB1, CA2, CCNA2, CCND3, CCNF, CDC25A, CDC6, CDK1, CIT, CLU, CSRP2, CTSC, CTSG, CXCL12, DDIT4, DEFB1, DHCR24, DLGAP5,
EFEMP1, FABP5, FGFR3, FSTL1, GGH, GINS1, GLIPR1, GSTA1, H2AX, ID3, IDI1, ITGAE, KCTD12, KIF14, LMNB1, LRRC17, LTF, MCM10, ME1, MLLT11, MS4A3, MYBL2, NAV3, NES, PARP2,
PDZK1, PFKFB3, PGAM1, POLE2, PPP1R3C, PPP2R1B, PRDX2, RAD51C, RGS2, RPS11, RRM2, S100A4, SC5D, SNRNP25, SRGN, TIMM8B, TK1, TSPAN13, UCHL1

Set: BRD-K12184916_NVP-BEZ235_A375_24_h_0.04_um
